Gene set: CPC006 SKM1 6H-nf-kb activation inhibitor ii, jsh-23-6.0
Species: Homo sapiens
Database: Enrichr library LINCS L1000 Chem Pert
Set type: genes differentially expressed after treatment with a drug or compound
Resource: https://clue.io/

Up-regulated or higher (106):
MARS1, PTGER4, IL13RA1, LHX1, ASRGL1, DTL, ITGB4, CLEC7A, AMZ2, NR0B2, DICER1, CAPRIN1, ANAPC5, DOCK6, EIF5A, NRG1, RREB1, CCL25, C2orf68, NPEPL1, ARIH1, HEMK1, PKIG, SOX11, CIRBP,
AP3S2, PHGDH, ADH5, DSG2, SYNGR3, BUB1, CD207, STIMATE, TRIM13, EFNB2, SMC1A, CDH10, KLC2, EDA2R, ARHGEF6, PKP3, G3BP1, NR0B1, CD58, ATRAID, GLP2R, BATF, CD24, CNTN1, PPCDC,
ZNF813, REEP4, LSM14A, RPA1, ATXN2L, C1orf35, CRYGC, EPB41L1, CORO1A, CNTNAP2, CLDN7, APBB2, CCR3, NREP, APBA1, SLC14A2, CD4, CTF1, CDH3, ALDOC, RITA1, NPY, ZNF586, ERBIN, CLDN15,
GDI2, CD3G, CEP76, HDC, BBIP1, ITCH, C5, HTRA1, CYP51A1, RPA2, CASKIN2, FMO5, FN1, PTK2B, EPOR, IGHM, ARID4B, PLCE1, ALDOB, ATP6V0A1, BMP10, IFNA2, PKLR, CCNB1, HSP90B1,
NCK1, SPINK2, CPN2, KBTBD2, EDA, DYRK1B

Down-regulated or lower (50):
IGSF3 NRIP3 API5 ZNHIT2 FOXG1 ACOT9 FBXO11 NR3C2 PCLAF ZNRF4 ZNHIT6 ZPBP DIPK2B PRL ZNF84 ZNF862 ATXN10 ZNF79 EMC8 GNPAT MAP2K2 ZNF839 PNP ZNF83 APEH
JADE2 ZNF821 KRT31 ZNHIT3 AFM ZNF91 ASMT ZNF783 MRM1 ZP2 CDK10 ADAMTS7 NR3C1 COX5A CCL17 HMG20B ADGRL4 ATP5F1D CYP2A7 ERG ADIPOR2 PGGT1B GLP1R KCNJ12 NR2E3
